BRD-K84595254_-666_A375_6.0_h_10.0_um
Homo sapiens, Harmonizome dataset LINCS L1000 CMAP Signatures of Differentially Expressed Genes for Small Molecules

Set type: small molecule perturbation
Association: gene-small molecule associations by differential expression of gene following small molecule perturbation
Measurement: gene expression by L1000 assay

Increased expression (106):
HERPUD1, ADAMTS1, GATA6, INSIG1, SMAD3, AKAP8L, SLC26A3, ODC1, IGF2BP2, FOSL2, H2BC12, ELF1, CCNL1, GSTM3, ZFP36L1, CITED2, CD55, HMGCS1, EIF5A, KDM5B, H1-0, IGF2BP3, UGCG, GABPB1, NUP58,
RLF, EGR1, HBEGF, OXSR1, ARHGEF2, SAT1, PPP1R15A, SAMD4A, IFITM1, PDLIM5, HES1, FOSB, CSGALNACT2, GADD45B, GADD45A, ANXA1, MKRN1, CCN1, DUSP5, ARPP19, EGR2, IRF1, RUBCNL, TCL1A, NFKBIA,
MAFF, GEM, ALCAM, ZFP36L2, PTBP2, CHIC2, NFATC1, NR4A1, DUSP6, PMAIP1, KLF4, JUNB, IER2, ATP1B1, ZNF430, MAP1LC3B, NUP98, 1060P11.3, S100A10, SERPINB2, DDIT3, TNFRSF12A, KLF2, EGR3, MYC,
H1-2, ARG2, MT1E, CYP1B1, TXNL4B, ZNF586, SLC2A3, TIPARP, STC2, SRRM2, CXCL8, ZEB2, TAF1D, DMTF1, HSPA13, TSC22D2, GLS, SNHG32, SINHCAF, AREG, MS4A1, KDM6B, ADM, ADRB2, ATF3,
STOM, NR4A3, ZFP36, SLC25A36, IER3, YRDC

Decreased expression (71):
CBR1, TSEN2, LEPROTL1, NOL3, PRUNE2, HSPA8, PSRC1, NMT1, CA12, FBXW2, USP34, DNAJB1, WNT5A, CPE, HMGA2, NQO1, ANXA4, SLF2, NRCAM, RAB13, CHST1, HOPX, C1QB, CEP15, MDH1,
MUC4, CIAPIN1, FCGBP, CD14, MSRB1, MREG, CBR3, HSPA6, PLIN2, DUSP4, AKR1C3, METTL13, MAP7, CLU, AGAP1, CCNF, TBC1D31, PCSK1, DPYSL2, LIMCH1, RAP2A, SNX10, PIR, MKKS, RNASE1,
PLK1, HPGD, FAM13A, KEAP1, EGLN3, CADPS2, ARL4C, FASTKD1, CPB1, JADE2, IMPA2, C6orf62, SERPINI1, INTS3, CCNA2, ATMIN, HSPA1A, ABCC3, ITPR1, NACC2, ALDH3A1
